Organism: Homo sapiens
Source: Harmonizome dataset NIBR DRUG-seq U2OS MoA Box Gene Expression Profiles
Set type: drug perturbation
Association: gene-drug perturbation associations by differential expression of gene following drug perturbation
Measurement: gene expression by RNA-seq

Increased expression (1):
- LGALS3BP (galectin 3 binding protein)

Gene list: AB-71-UV73_0.1uM
Dose=0.1uM, (3S)-3-amino-4-[5-[4-(4-chlorophenoxy)phenyl]tetrazol-2-yl]butanoic acid, inhibitor of leukotriene A4 hydrolase targeting LTA4H (Novartis, 91810405)
Link: https://pubchem.ncbi.nlm.nih.gov/compound/91810405
